LJP005 PC3 24H-vemurafenib-10
Homo sapiens, Enrichr library LINCS L1000 Chem Pert

Set type: genes differentially expressed after treatment with a drug or compound
Resource: https://clue.io/

Up-regulated or higher (60):
- MICAL2 (microtubule associated monooxygenase, calponin and LIM domain containing 2)
- CCL4 (C-C motif chemokine ligand 4)
- MFAP5 (microfibril associated protein 5)
- NMNAT2 (nicotinamide nucleotide adenylyltransferase 2)
- STMN2 (stathmin 2)
- IFI27 (interferon alpha inducible protein 27)
- SLC38A1 (solute carrier family 38 member 1)
- PITPNC1 (phosphatidylinositol transfer protein cytoplasmic 1)
- CTH (cystathionine gamma-lyase)
- NUPR1 (nuclear protein 1, transcriptional regulator)
- CHGA (chromogranin A)
- CBS (cystathionine beta-synthase)
- TAC1 (tachykinin precursor 1)
- PHGDH (phosphoglycerate dehydrogenase)
- DNAJC12 (DnaJ heat shock protein family (Hsp40) member C12)
- SCRG1 (stimulator of chondrogenesis 1)
- DSP (desmoplakin)
- GARS1 (glycyl-tRNA synthetase 1)
- PPOX (protoporphyrinogen oxidase)
- SPOCK2 (SPARC (osteonectin), cwcv and kazal like domains proteoglycan 2)
- SARS1 (seryl-tRNA synthetase 1)
- XPOT (exportin for tRNA)
- S100P (S100 calcium binding protein P)
- PRAF2 (PRA1 domain family member 2)
- SLC1A4 (solute carrier family 1 member 4)
- WDR45 (WD repeat domain 45)
- SLC1A3 (solute carrier family 1 member 3)
- SHMT2 (serine hydroxymethyltransferase 2)
- DDIT3 (DNA damage inducible transcript 3)
- SELENOP (selenoprotein P)
- ASNS (asparagine synthetase (glutamine-hydrolyzing))
- TIAM1 (TIAM Rac1 associated GEF 1)
- RGS1 (regulator of G protein signaling 1)
- PDE4DIP (phosphodiesterase 4D interacting protein)
- CDKN2A (cyclin dependent kinase inhibitor 2A)
- GRIA2 (glutamate ionotropic receptor AMPA type subunit 2)
- SLC7A11 (solute carrier family 7 member 11)
- SLC7A1 (solute carrier family 7 member 1)
- CHAC1 (ChaC glutathione specific gamma-glutamylcyclotransferase 1)
- DDIT4 (DNA damage inducible transcript 4)
- CHGB (chromogranin B)
- PSAT1 (phosphoserine aminotransferase 1)
- IARS1 (isoleucyl-tRNA synthetase 1)
- ASS1 (argininosuccinate synthase 1)
- PCK2 (phosphoenolpyruvate carboxykinase 2, mitochondrial)
- MTHFD2 (methylenetetrahydrofolate dehydrogenase (NADP+ dependent) 2, methenyltetrahydrofolate cyclohydrolase)
- PRKACB (protein kinase cAMP-activated catalytic subunit beta)
- SCG5 (secretogranin V)
- EIF4EBP1 (eukaryotic translation initiation factor 4E binding protein 1)
- CARS1 (cysteinyl-tRNA synthetase 1)
- PCSK1 (proprotein convertase subtilisin/kexin type 1)
- SESN1 (sestrin 1)
- NTRK2 (neurotrophic receptor tyrosine kinase 2)
- YARS1 (tyrosyl-tRNA synthetase 1)
- IFI6 (interferon alpha inducible protein 6)
- IFITM1 (interferon induced transmembrane protein 1)
- NEBL (nebulette)
- SLC7A5 (solute carrier family 7 member 5)
- IL33R (interleukin 33 receptor)
- AARS1 (alanyl-tRNA synthetase 1)

Down-regulated or lower (26):
- HPGD (15-hydroxyprostaglandin dehydrogenase)
- CCP110 (centriolar coiled-coil protein 110)
- ARL4C (ARF like GTPase 4C)
- HLA-DQA1 (major histocompatibility complex, class II, DQ alpha 1)
- EMP3 (epithelial membrane protein 3 (MAM blood group))
- EFEMP1 (EGF-like fibulin extracellular matrix protein 1)
- SPP1 (secreted phosphoprotein 1)
- S100A7 (S100 calcium binding protein A7)
- TMEM45A (transmembrane protein 45A)
- GNA15 (G protein subunit alpha 15)
- CAV1 (caveolin 1)
- S100A8 (S100 calcium binding protein A8)
- KRT6A (keratin 6A)
- PRAME (PRAME nuclear receptor transcriptional regulator)
- SPRR1B (small proline rich protein 1B)
- SPRR1A (small proline rich protein 1A)
- HLA-DQB1 (major histocompatibility complex, class II, DQ beta 1)
- TUBB6 (tubulin beta 6 class V)
- CEACAM6 (CEA cell adhesion molecule 6)
- FGFR3 (fibroblast growth factor receptor 3)
- SOD2 (superoxide dismutase 2)
- NDRG1 (N-myc downstream regulated 1)
- KRT6B (keratin 6B)
- F13A1 (coagulation factor XIII A chain)
- CBX1 (chromobox 1)
- TGFBI (transforming growth factor beta induced)
